Organism: Mus musculus
Source: Enrichr library HDSigDB Mouse 2021
Set type: gene signatures collected for Huntington's disease research
Resource: https://www.hdinhd.org/

Genes (1386):
Aasdh, Abhd12, Abhd12b, Abhd17b, Abi3bp, Ablim2, Acad11, Acap3, Acbd5, Ace, Acer3, Acsl5, Acsl6, Acss3, Adam23, Adamts9, Adcy1, Adcy5, Adcyap1r1, Add2, Adgrl3, Adrb1, Aebp2, Afdn, Aff3,
Agap2, Agap3, Agtrap, Aida, Ajuba, Ak3, Akap10, Akap14, Akap5, Akirin2, Alg2, Amer2, Amer3, Anapc16, Anapc4, Angpt2, Ankfy1, Ankib1, Ankrd10, Ankrd33b, Ankrd34a, Ankrd37, Ankrd40, Ankrd44, Anks1b,
Anln, Ano6, Antxr1, Antxr2, Ap1s2, Ap2a1, Apba1, Apbb1ip, Aqp4, Arf3, Arglu1, Arhgap18, Arhgap20, Arhgap21, Arhgap32, Arhgap42, Arhgap5, Arhgef26, Arhgef37, Arhgef40, Arhgef7, Arl13b, Arl6, Arl6ip6, Armc3,
Armcx4, Arpc5l, Arpp21, Arrb1, Arrdc2, Arrdc3, Arrdc4, Ash1l, Asph, Asphd2, Asxl1, Asxl2, Atad1, Atcay, Atf7, Atg4c, Atl1, Atp11a, Atp2b2, Atp8a2, Atpaf1, B3galnt1, B3gat2, B3glct, B3gnt2,
B3gnt5, B4galt1, B4galt6, Banp, Bbx, Bcat1, Bcl11a, Bcl11b, Bcl2l11, Bcl6, Bcr, Bdh2, Bend6, Bloc1s5, Bmp2k, Bmpr1b, Bmpr2, Boc, Bptf, Brsk2, Brwd1, Bspry, Btbd10, Btbd7, Btbd9,
Btnl9, C1qc, C1qtnf4, C1qtnf5, Cab39l, Cacna1b, Cacna1c, Cacna1e, Cacnb4, Cacng4, Cacng8, Cadps, Calcoco2, Cald1, Calhm6, Caln1, Camk1d, Camk2d, Camk4, Camkk1, Camta1, Caps2, Capsl, Carmil2, Carnmt1,
Cavin2, Cbfa2t2, Cbr4, Ccar1, Ccdc117, Ccdc14, Ccdc146, Ccdc34, Ccdc39, Ccdc50, Ccdc6, Ccdc74a, Ccdc80, Ccdc82, Ccdc88c, Ccm2, Ccnl2, Ccnt1, Ccny, Cd109, Cd36, Cdc14b, Cdc26, Cdc42se1, Cdc73,
Cdca7, Cdh8, Cdk13, Cdk19, Cdk5rap2, Celf2, Celf4, Celf5, Cenpv, Cep44, Cep95, Cfap100, Cfap126, Cfap157, Cfap263, Cfap299, Cfap300, Cfap43, Cfap44, Cfap52, Cfap70, Cfap91, Cfap97, Cfc1, Cfl2,
Cflar, Cgnl1, Chd1, Chd2, Chd6, Chdh, Chmp3, Chpt1, Chrm1, Chst5, Chst9, Churc1, Ciart, Cimap1b, Cimap3, Cipc, Cklf, Cldn11, Clhc1, Clic6, Clip3, Clk4, Clmn, Cmpk1, Cmtm6,
Cmtr2, Cnfn, Cnih2, Cnih4, Cnksr2, Cnot6l, Cnst, Cntn3, Cntnap3, Cntnap4, Cntrl, Col27a1, Commd2, Commd6, Cops9, Coro1c, Cotl1, Cox15, Cp, Cplx1, Cplx2, Cpne5, Cpne8, Cpt1c, Cracd,
Cracdl, Crb1, Creb1, Creb5, Crebrf, Crebzf, Crispld1, Crtap, Csmd1, Cspp1, Csrnp1, Csrnp3, Cstf3, Ctnnb1, Ctr9, Ctxn1, Cwf19l2, Cxcl14, Cxcl16, Cxxc5, Cyb5b, Cybrd1, Cycs, Cyp2u1, Cyp4x1,
Cyria, Cys1, Daam1, Dab1, Dab2ip, Dach1, Dach2, Dad1, Daw1, Dcaf12, Dcakd, Dcbld2, Dcc, Dclk1, Dclk3, Dcun1d1, Ddr2, Ddx21, Ddx5, Ddx54, Dennd1b, Dennd6a, Dgat2, Dgke, Dgkh,
Dgki, Dhfr, Diaph3, Dio2, Dip2b, Dipk2a, Diras1, Dlc1, Dlg2, Dlgap1, Dlgap3, Dll1, Dlx6, Dnaaf3, Dnaaf4, Dnah12, Dnah5, Dnah9, Dnai3, Dnai4, Dnajc1, Dnajc12, Dnajc3, Dnajc5, Dnal1,
Dnali1, Dner, Dock5, Dock7, Dock8, Dock9, Dok6, Dph3, Dpp10, Dpp6, Dpy19l4, Dpysl5, Dram2, Drc1, Drc12, Drc8, Dst, Dtna, Dtnbp1, Dtx3l, Dubr, Dydc2, Dync1li2, Dynlrb2, Ebpl,
Ecrg4, Edem3, Efcab12, Efhb, Efhc1, Efna5, Efr3b, Ehf, Eid2, Eif4ebp2, Elavl1, Elk4, Ell2, Elmod1, Elovl7, Emcn, Emp2, Emx2os, Enah, Enkd1, Enpp5, Ensa, Entpd2, Entr1, Epb41l4b,
Epc1, Epha4, Epha7, Ephb1, Ephx4, Eppk1, Erbin, Ercc4, Ergic1, Ergic2, Erich3, Ermp1, Ets1, Etv6, Exosc6, Eya4, F11r, F5, Fahd2a, Fam107b, Fam110c, Fam135a, Fam162a, Fam168b, Fam181a,
Fam199x, Fam221a, Fam76b, Fam81b, Fam91a1, Fam98a, Fank1, Far1, Far2, Fat3, Faxc, Fbll1, Fbxl16, Fbxl18, Fbxl19, Fbxl3, Fbxo15, Fbxo16, Fbxo30, Fbxo32, Fbxo44, Fbxo8, Fcho2, Fdft1, Fgd4,
Fgf14, Fgfr1op2, Fgl2, Fibin, Fign, Fkbp11, Fkbp5, Flt1, Flt4, Fmn2, Fmnl2, Fnbp4, Fndc1, Fndc3b, Fnip1, Fnip2, Fnta, Foxn2, Foxn3, Foxp1, Foxp2, Fras1, Frg1, Frmd6, Frmpd2,
Frmpd4, G2e3, Gab1, Gabra1, Gabra4, Gabrb2, Gabrb3, Gabrd, Gabrg1, Galnt15, Galnt17, Galnt4, Garem1, Gask1b, Gda, Gdap1, Gfap, Gfm1, Gfod1, Gfra1, Gimap7, Gjb6, Gkap1, Glcci1, Glipr2,
Glis3, Glrb, Glt1d1, Gna13, Gnas, Gnb4, Gng12, Gng7, Golim4, Golm2, Golt1a, Gon7, Gopc, Gorab, Gpatch2l, Gpbp1, Gpc6, Gpd2, Gpr137c, Gpr146, Gpr155, Gpr158, Gpr27, Gpr85, Gprasp2,
Gprc5b, Gria2, Gria3, Grin2a, Gskip, Gtf2a2, Gtf2h5, Gtf3a, Gucy1a1, Gxylt2, Gzf1, Habp4, Havcr2, Heatr5a, Henmt1, Hepacam, Herpud2, Hes5, Hes6, Hip1, Hipk2, Hmgb1, Hnmt, Hnrnpa2b1, Hnrnpc,
Hnrnpm, Hoga1, Homer1, Hook1, Hps3, Hs3st4, Hs3st5, Hs6st2, Hs6st3, Hspb8, Huwe1, Hvcn1, Hydin, Ids, Ifit2, Ifit3, Ifngr1, Ift54, Ift56, Ift80, Igdcc4, Igf1r, Igfbpl1, Ik, Ikzf1,
Ikzf2, Ikzf5, Il17ra, Il17rb, Il17rd, Il1rl1, Ino80d, Inpp4a, Insyn1, Intu, Ip6k2, Irag1, Irf2bp2, Irf2bpl, Irx3, Islr2, Itfg1, Itga2, Itgb8, Itpkb, Itprid2, Itpripl2, Jade1, Jakmip1, Jdp2,
Jph1, Jph3, Jph4, Jpt1, Kansl1, Kansl1l, Kat2b, Kat6a, Katnbl1, Kcna1, Kcna2, Kcnc1, Kcnc3, Kcnh3, Kcnip2, Kcnip4, Kcnma1, Kcnmb4, Kcnq5, Kctd1, Kctd15, Kctd18, Kctd20, Kctd4, Kctd6,
Kdm1b, Kdsr, Kif1a, Kif1b, Kif5a, Kif9, Kifc2, Kiss1r, Klf15, Klf3, Klf6, Klf7, Klhl13, Klhl24, Klhl29, Klhl5, Klhl8, Kmt2c, Kmt2e, Krcc1, Krt222, Krtcap2, Ksr1, Ksr2, Lactb2,
Lamp2, Larp7-ps, Lats2, Lca5, Lcor, Lcorl, Ldlrad3, Leprot, Lhfpl3, Lhfpl4, Lifr, Lin7b, Lingo1, Lix1, Llgl1, Lmtk2, Lnp1, Lnpep, Lnx1, Lonrf2, Lpar3, Lpar5, Lpcat2, Lpcat4, Lpgat1,
Lpp, Lratd1, Lratd2, Lrp10, Lrp2, Lrp3, Lrp6, Lrrc10b, Lrrc34, Lrrc46, Lrrc4b, Lrrc4c, Lrrc58, Lrrc7, Lrrc73, Lrrc8a, Lrrtm1, Ltn1, Luc7l, Lysmd3, Macrod2, Mafb, Mafk, Magee1, Magt1,
Mal2, Malat1, Maml2, Man2a1, Maneal, Map2, Map3k1, Map3k13, Map3k2, Map3k20, Map3k8, Map4, Map4k4, Map7d2, Mapk1, Mapk9, Marchf4, Masp1, Mast4, Mbnl1, Mbp, Mcc, Mcmbp, Mdm2, Mdm4,
Med1, Med28, Meg3, Megf10, Mesd, Mettl9, Mfhas1, Mfrp, Mga, Mgst1, Miat, Mib1, Micu3, Midn, Mier3, Mif4gd, Mindy1, Mir100hg, Mitd1, Mkln1, Mknk1, Mkx, Mob1b, Morf4l2, Morn5,
Mpc2, Mphosph8, Mro, Mrps6, Ms4a7, Msantd1, Msi2, Msrb3, Mta3, Mtarc2, Mthfd2l, Mtpap, Mtrf1l, Mturn, Mtus1, Mxra7, Mylip, Mylk, Mylk3, Myo5a, Mzt1, Nabp1, Nadk2, Nampt, Napb,
Napepld, Nasp, Nav1, Nbea, Nceh1, Ncs1, Ndfip1, Ndfip2, Ndrg3, Ndufa10, Neat1, Nebl, Nedd1, Nedd4l, Negr1, Neto1, Neto2, Nexmif, Nfatc2, Nfatc3, Nfia, Nfib, Nfic, Nfix, Nfkbiz,
Ngef, Nhsl1, Nin, Nipsnap3b, Nktr, Nln, Nmd3, Nme7, Nos1, Npas3, Nphp3, Npl, Nrip3, Nrsn1, Nrxn3, Nsun2, Nsun6, Nsun7, Nt5c3b, Nt5dc1, Ntrk2, Nub1, Nudcd2, Nudt16, Nudt5,
Nufip2, Oaf, Obscn, Ociad1, Ociad2, Odad2, Odad4, Ofd1, Ogfod1, Ogfrl1, Ola1, Olfm2, Oma1, Onecut2, Oprk1, Orai2, Osbpl11, Osbpl8, Osgepl1, Osmr, Otud6b, Otud7b, Oxr1, Pacrgl, Pacsin1,
Pald1, Pan3, Papln, Paqr8, Pard3b, Pard6b, Parm1, Parp14, Parp9, Pax6, Pbrm1, Pcdh10, Pcdh18, Pcdh7, Pcdha1, Pcdha10, Pcdha11, Pcdha2, Pcdha3, Pcdha4b, Pcdha5, Pcdha6, Pcdha7, Pcdha8, Pcdha9,
Pcdhac1, Pcdhac2, Pcgf5, Pcmtd1, Pcp4l1, Pcyt1a, Pde7a, Pde7b, Pdgfa, Pdk4, Pdp1, Pdpk1, Pdxp, Pdzd2, Pdzd4, Peli3, Perp, Pex5l, Pfkfb2, Pgap4, Pgm2, Pgm2l1, Pgm5, Phactr1, Phactr2,
Phactr3, Phc3, Phf20l1, Phkb, Phldb2, Phospho2, Phyhd1, Phyhipl, Phykpl, Pianp, Pigm, Pik3ap1, Pirt, Pitpnm3, Pkia, Plcxd2, Pld1, Plekha6, Plekha7, Plekhh1, Plpp5, Plppr5, Plxdc2, Plxna4, Pmepa1,
Pmp2, Pnck, Pnisr, Pnkd, Poc1b, Pogk, Poglut3, Pon2, Pou3f2, Pou6f1, Ppara, Ppargc1b, Ppil4, Ppm1a, Ppm1k, Ppp1r18, Ppp1r1a, Ppp1r1b, Ppp1r37, Ppp1r9a, Ppp1r9b, Ppp2r2c, Ppp4r2, Ppp4r3a, Ppp4r4,
Ppp6r3, Prag1, Prdm16, Prex1, Prickle1, Primpol, Prkaa2, Prkag2, Prkar1a, Prkar2a, Prkcb, Prkce, Prkcg, Prkd3, Prkg1, Prkra, Prlr, Prmt2, Prmt8, Prox1, Prpf38b, Prpf40a, Prrc1, Prrt1, Prrt2,
Prrx1, Psat1, Psd2, Ptar1, Pten, Ptgr2, Ptpdc1, Ptpn13, Ptpn14, Ptpn21, Ptpn5, Pwwp2b, Qser1, Qsox1, Rab10, Rab11fip4, Rab23, Rab27b, Rab28, Rab34, Rab39b, Rab40c, Rab6b, Rab9b, Rabl6,
Ralgapa2, Ranbp2, Raph1, Rasd1, Rasd2, Rasl10b, Rassf4, Rassf8, Rbfox1, Rbfox3, Rbis, Rbm15, Rbm17, Rbm20, Rbms2, Rbms3, Rbmx, Rbmxl1, Reep3, Rell1, Rem2, Reps2, Rerg, Rev3l, Rexo1,
Rffl, Rftn2, Rfx2, Rfx3, Rfx4, Rgma, Rgs22, Rgs7bp, Rgs8, Rhbdd2, Rhoa, Rhobtb3, Ric8b, Rictor, Rilpl2, Rimklb, Rims1, Rims4, Rlim, Rnf112, Rnf123, Rnf135, Rnf144b, Rnf149, Rnf150,
Rnf157, Rnf182, Rnf19a, Rnf20, Rnf213, Robo2, Ropn1l, Rpl12, Rpl22l1, Rpl27a, Rps27, Rps27l, Rps6ka6, Rsbn1, Rsph1, Rsph9, Rtf2, Rtkn, Rtl5, Rufy3, Rundc1, Rundc3b, Runx2, S1pr3, Sall1,
Samd5, Sap30l, Sash1, Sav1, Sbf2, Scaf11, Scai, Scara3, Scn2a, Scn2b, Scn4b, Scn8a, Scrt1, Sdccag8, Sec11c, Selenop, Selenos, Sema6a, Sema6b, Septin11, Septin2, Septin3, Septin7, Serbp1, Serf2,
Serpinb9h, Sertad4, Sestd1, Sez6, Sez6l2, Sfmbt2, Sfrp2, Sgip1, Sgms2, Sgpp2, Sgsm1, Sh2d5, Sh3bp1, Sh3rf2, Shank2, Shank3, Shc4, Shisa7, Shisa9, Shprh, Sipa1l2, Ska2, Skap2, Slain1, Slain2,
Slc14a1, Slc16a14, Slc16a9, Slc18b1, Slc24a4, Slc25a18, Slc25a23, Slc25a36, Slc25a37, Slc26a2, Slc2a13, Slc32a1, Slc35b3, Slc35d3, Slc35f1, Slc35f3, Slc35f5, Slc38a2, Slc39a11, Slc40a1, Slc41a1, Slc44a1, Slc44a3, Slc47a1, Slc6a15,
Slc7a2, Slco3a1, Slitrk4, Slitrk6, Smad1, Smad5, Smad9, Smim10l2a, Smim3, Smndc1, Smoc2, Snap23, Snca, Snhg5, Snorc, Snrpn, Sntg1, Snx18, Snx30, Snx9, Socs3, Son, Sorbs2, Sorcs1, Sowaha,
Sowahc, Sox2, Sox6, Sox7, Sp1, Sp110, Spag17, Spata17, Spata18, Spef2, Sphkap, Spice1, Spidr, Sppl2a, Spred1, Spryd3, Sptbn1, Sptbn4, Spx, Sqstm1, Srrm3, Srsf3, Ssbp2, Ssbp4, Ssh2,
Sspn, St6galnac3, St7, St7l, St8sia3, Stambpl1, Stard7, Stat1, Stat2, Stat3, Steap2, Stk32c, Stk33, Stmn3, Ston2, Stox1, Strip2, Strn, Stt3b, Stx1b, Stxbp5l, Styx, Sugt1, Susd4, Sv2b,
Svip, Svop, Syk, Syn2, Syndig1l, Syne1, Syngap1, Synpo, Synpo2, Synpr, Syt12, Syt17, Syt3, Syt4, Syt6, Syt7, Sytl4, Sytl5, Taf1d, Taf4b, Tanc1, Tanc2, Taok1, Tapt1, Tardbp,
Tbc1d16, Tbcd, Tbl1xr1, Tbrg1, Tcf4, Tcf7l2, Tdrd9, Tead1, Tef, Tekt1, Tenm2, Tep1, Tespa1, Tet2, Tex26, Tex9, Tgfb2, Tgfbr1, Tgfbr3, Thoc2l, Tiam2, Tifa, Timp2, Tjp2, Tlnrd1,
Tlr4, Tmcc3, Tmed10, Tmed5, Tmem106b, Tmem107, Tmem119, Tmem121b, Tmem130, Tmem132b, Tmem132d, Tmem138, Tmem14c, Tmem150c, Tmem196, Tmem200b, Tmem218, Tmem232, Tmem25, Tmem267, Tmem33, Tmem63c, Tmem64, Tmem65, Tmem67,
Tmod3, Tmpo, Tmtc1, Tmtc2, Tmtc4, Tnfrsf19, Tnfsf13b, Tnrc6a, Tnrc6b, Togaram2, Tpbgl, Tpcn2, Tpm3, Tra2a, Trappc6b, Trdn, Trerf1, Trim13, Trim47, Trim56, Trim59, Trmt13, Trnp1, Trps1, Tsga10,
Tshz2, Ttc14, Ttc29, Ttc7b, Ttll9, Ttyh2, Ttyh3, Tube1, Tug1, Tusc3, Twsg1, U2surp, Ube2b, Ube2d3, Ube2h, Ube2k, Ube2q2, Ube2ql1, Ube2z, Ufm1, Uhmk1, Uhrf1, Uhrf2, Ulk4, Unc13a,
Unc5a, Unc5d, Unc79, Unc80, Unk, Usp31, Usp34, Usp40, Usp53, Usp54, Vangl2, Vat1l, Vps13a, Vps13c, Vps53, Vps54, Vsir, Vstm2a, Vstm2l, Wac, Wasf2, Wdfy1, Wdr11, Wdr33, Wdr38,
Wipf3, Wls, Wscd2, Wtap, Xaf1, Xkr4, Xpnpep3, Yap1, Yjefn3, Yod1, Ypel1, Ywhag, Yy1, Zbed6, Zbtb10, Zbtb20, Zbtb33, Zbtb38, Zbtb41, Zbtb45, Zc3h12c, Zc3hav1, Zcchc12, Zcchc2, Zcchc7,
Zdhhc2, Zdhhc20, Zdhhc23, Zdhhc3, Zeb2, Zfand6, Zfp62, Zfp91, Zhx1, Zmat1, Zmynd12

Gene set: HD Grade 3 Markers In Human Caudate Nucleus (HG-U133B) GSE3790
Study: GSE3790
